# CPC013 HEPG2 6H-hy-50877-10.0

Organism: Homo sapiens
Source: Enrichr library LINCS L1000 Chem Pert
Set type: genes differentially expressed after treatment with a drug or compound
Resource: https://clue.io/

Up-regulated or higher (50):
- ERAP1 (endoplasmic reticulum aminopeptidase 1)
- KLF3-AS1 (KLF3 antisense RNA 1)
- BEX4 (brain expressed X-linked 4)
- ZNHIT1 (zinc finger HIT-type containing 1)
- MAP2K2 (mitogen-activated protein kinase kinase 2)
- TM9SF3 (transmembrane 9 superfamily member 3)
- ARFRP1 (ARF related protein 1)
- ZRSR2 (zinc finger CCCH-type, RNA binding motif and serine/arginine rich 2)
- CENPN (centromere protein N)
- ECEL1 (endothelin converting enzyme like 1)
- ACKR4 (atypical chemokine receptor 4)
- ZNF84 (zinc finger protein 84)
- TMCO1 (transmembrane and coiled-coil domains 1)
- CYP2R1 (cytochrome P450 family 2 subfamily R member 1)
- CLCN7 (Cl-/H+ antiporter 7)
- ZNRF4 (zinc and ring finger 4)
- ZPBP (zona pellucida binding protein)
- NAXD (NAD(P)HX dehydratase)
- NCR3 (natural cytotoxicity triggering receptor 3)
- ANK2 (ankyrin 2)
- ANGPT2 (angiopoietin 2)
- CCDC81 (coiled-coil domain containing 81)
- NRP1 (neuropilin 1)
- ZYX (zyxin)
- LIPA (lipase A, lysosomal acid type)
- NBR1 (NBR1 autophagy cargo receptor)
- HAX1 (HCLS1 associated protein X-1)
- ZNF839 (zinc finger protein 839)
- ZP2 (zona pellucida glycoprotein 2)
- MTMR7 (myotubularin related protein 7)
- GYG2 (glycogenin 2)
- PTK2B (protein tyrosine kinase 2 beta)
- CASP10 (caspase 10)
- CPS1 (carbamoyl-phosphate synthase 1)
- ZZZ3 (zinc finger ZZ-type containing 3)
- ZSCAN16 (zinc finger and SCAN domain containing 16)
- ZNF93 (zinc finger protein 93)
- INHBE (inhibin subunit beta E)
- ZSCAN12 (zinc finger and SCAN domain containing 12)
- AKAP13 (A-kinase anchoring protein 13)
- EHD2 (EH domain containing 2)
- MEIS3P1 (Meis homeobox 3 pseudogene 1)
- CLPX (caseinolytic mitochondrial matrix peptidase chaperone subunit X)
- ZZEF1 (zinc finger ZZ-type and EF-hand domain containing 1)
- CPSF1 (cleavage and polyadenylation specific factor 1)
- AGPAT2 (1-acylglycerol-3-phosphate O-acyltransferase 2)
- POLR1HASP (POLR1H antisense, pseudogene)
- ARHGAP35 (Rho GTPase activating protein 35)
- DOCK9 (dedicator of cytokinesis 9)
- CDK10 (cyclin dependent kinase 10)

Down-regulated or lower (44):
- TBC1D1 (TBC1 domain family member 1)
- EIF5B (eukaryotic translation initiation factor 5B)
- C2CD2L (C2CD2 like)
- WASHC3 (WASH complex subunit 3)
- OR10J1 (olfactory receptor family 10 subfamily J member 1)
- COPB2 (coat protein complex I subunit beta 2)
- IL6ST (interleukin 6 cytokine family signal transducer)
- TNFRSF21 (TNF receptor superfamily member 21)
- EML3 (EMAP like 3)
- CEND1 (cell cycle exit and neuronal differentiation 1)
- CYP2E1 (cytochrome P450 family 2 subfamily E member 1)
- CEP85 (centrosomal protein 85)
- ATP6V0A4 (ATPase H+ transporting V0 subunit a4)
- CTBS (chitobiase)
- ELOVL6 (ELOVL fatty acid elongase 6)
- ANGEL2 (angel homolog 2)
- MPP3 (MAGUK p55 scaffold protein 3)
- CNTN1 (contactin 1)
- SPDL1 (spindle apparatus coiled-coil protein 1)
- TRMT5 (tRNA methyltransferase 5)
- CENPC (centromere protein C)
- CARMIL1 (capping protein regulator and myosin 1 linker 1)
- TSPAN4 (tetraspanin 4)
- CLCNKB (chloride voltage-gated channel Kb)
- NOP14-AS1 (NOP14 antisense RNA 1)
- CTNNA1 (catenin alpha 1)
- COL4A3 (collagen type IV alpha 3 chain)
- ITGB4 (integrin subunit beta 4)
- IFT122 (intraflagellar transport 122)
- CHERP (calcium homeostasis endoplasmic reticulum protein)
- ACO2 (aconitase 2)
- PPP2R3C (protein phosphatase 2 regulatory subunit B''gamma)
- DOCK6 (dedicator of cytokinesis 6)
- DPF2 (double PHD fingers 2)
- HUWE1 (HECT, UBA and WWE domain containing E3 ubiquitin protein ligase 1)
- PSORS1C2 (psoriasis susceptibility 1 candidate 2)
- HOMER3 (homer scaffold protein 3)
- COPS7B (COP9 signalosome subunit 7B)
- EPS8L2 (EPS8 signaling adaptor L2)
- ITCH (itchy E3 ubiquitin protein ligase)
- CTNND1 (catenin delta 1)
- DAXX (death domain associated protein)
- COIL (coilin)
- LARP1 (La ribonucleoprotein 1, translational regulator)
